# NCOA1 KD HUMAN GSE28645 CREEDSID GENE 888 UP

Organism: Homo sapiens
Source: ChEA3 benchmark signatures
Content: genes that go up after a single transcription factor is knocked out, knocked down or overexpressed (GEO study)

Genes (390):
CDC42EP5, PLAAT2, TIGD6, CLDN1, BTK, WFDC21P, MUCL1, IFNA13, JAG1, NIM1K, NCF2, PRSS23, IRF7, CTSO, HOXB3, CXCL10, ATP6V1C2, TMEFF1, IRF1, CCSER1, MX1, SAMD9, ZBP1, SPRR1B, DNER,
ZNF222, RTL9, ST8SIA4, STAT1, ERAP2, UBD, CH25H, ANG, PSMB9, NMRAL2P, HLA-B, CCL20, TRANK1, SCN3A, GIMAP2, VLDLR-AS1, IFIT1, PDIA4, CXCL11, ERV3-2, RHCG, TGM1, HSH2D, ANXA10, GZMA,
IFNL2, IFNL3, KLHDC7B, CR2, CDK20, ACE2, NUPR1, RIGI, APOL6, DAPP1, RASGRP3, RAB27B, SERPING1, ISG15, SERPINB8, CLCF1, TSPAN8, SPRY2, SPATS2L, DDX60L, IFIT2, LRP2, TCF7L1, PLAC8, CXCL8,
CCL17, ISG20, HSPB9, PODXL, HCG26, CLEC7A, MX2, FBLN7, SAMD9L, B2M, IFI27, SMPD3, APOL2, PARP9, CYP1A1, IFNA7, PSMB8-AS1, HTN3, H2BC11, EGR3, CHAC1, SLC7A11, SAR1A, PLAAT4, OTUD1,
HOXD10, CD38, MMP13, PXK, CHEK2, TNF, RBM43, PLEKHA4, RFPL2, PCDHAC2, APOL3, CDC42EP3, GBP1, CXCR4, IL15, GBP4, SMIM31, WARS1, TESK2, CLTRN, VANGL2, PAK3, ABCD1, APOL1, DIO1,
PLAC1, PSMB10, CD274, GDPD3, ACY3, CCK, PARP12, IFITM1, CXCL3, MDK, SCAMP1-AS1, ATP10D, CREBRF, TRIM69, ZC3HAV1, CAPN8, TRIM21, LIPA, PSMB8, EDN1, NFKBIZ, HLA-DQB1, SYNM, FRMD3, JAZF1,
TNFSF15, GPR158, HLA-A, C2CD4A, CD74, PLEKHA7, VLDLR, PATL2, AFM, TRIM22, AKR1B10, IFNA21, PLSCR4, GBP3, TFPI2, MED12L, HLA-G, IFNA1, HIP1R, KRT2, RAD54L2, STIM2, HLA-J, SLC18B1, IFNB1,
SCPEP1, IL10RB, CCND2, BTN3A3, CCDC68, OAS2, SELL, SP6, RASSF2, TNFAIP3, ETV7, RHEBL1, GNB4, SAMHD1, HLA-E, CX3CL1, GPM6A, HERC6, DCP1B, FAM110C, AIM2, SLAMF7, KRT17, RXRG, WNT5A,
IFIT3, NFE2L3, IDO1, PAPSS2, EPB41L4A-DT, GBP5, RFK, GRB10, FGB, LINC00525, PLEKHG1, UBA7, UBE3B, SLC28A3, PLAUR, SYT1, ZNF12, BTN3A1, LYPD6B, LRRC75A, GABARAPL1, HEG1, BTN3A2, KLF4, HCAR3,
EPSTI1, SPINK1, ZNF304, DHX58, GLRX, ZNF256, MAP2, IFNL1, IFI44L, IFI35, SP100, DAPK1, RND1, RGS2, OASL, TRAT1, CXCL2, RIPOR2, RFPL1, FOXC1, CEACAM1, IFNA2, ERAP1, AMPH, NTN4,
S100P, MAP2K4, TRIM38, LRRN3, SLC71A1, RPS6KC1, BATF2, CASP4, MAFF, RBMS2, MT1F, GLCCI1, GPBAR1, KLHL3, LY6G6C, BTC, TGFA, KCNV1, SLC15A3, ZBTB39, SECTM1, ANGPTL6, NEURL3, SRD5A3-AS1, CFB,
LGALS3BP, SVOPL, USP18, HLA-DPA1, LAMP3, PIK3R1, OAS1, IFI44, IFNA16, TYSND1, MVP, KDM6A, IGFBP6, TRIM6-TRIM34, CMPK2, TMEM171, USP30-AS1, CFHR1, IFI30, TAP2, TCL6, IRF9, CXCL1, STX19, NLRC5,
PRICKLE1, RSPO3, ASPRV1, XAF1, RBM11, MEF2C, IFNE, RNF213, UCA1, SPRR1A, APCDD1, CAV1, PARP14, HLA-F, PLXNA2, ATF3, BIRC3, CCL5, HMOX1, IFNA5, CEACAM5, REL, MAP3K14, CCL22, PARP3,
LRP1B, MT1X, IFNA17, DHRS3, RSAD2, JAK2, KCTD11, GMPR, IPCEF1, PIK3AP1, ADGRE1, ZNF792, CXCL17, MDGA1, SP110, LIF, AKAP5, IFNA4, MXD1, RTP4, HCP5, RBM38, IFNA14, RETNLB, TLR3,
MAP1S, SLC2A13, GNS, CHGA, GJA1, HLA-DRA, IL6, ZNFX1, IL7R, COL24A1, PTPMT1, IFNA10, UBE2L6, TAP1, TNFSF10, HLA-DMB, AKR1C3, CCN3, PPM1K, HERC5, B4GALT5, TAPBPL, BACH2, BST2, IFIH1,
NTS, HLA-DMA, PMAIP1, PPP1R15A, ADGRF4, SOX9, DDX60, IFI6, C3, CSAG3, SLC16A4, IL15RA, HLA-C, OAS3, BOC
